Organism: Homo sapiens
Source: BioGRID ORCS
Library: Human CRISPR Library v.1.1 (CRISPRn, knockout, Cas9)
Format: Pool, negative selection
Genes scored: 17995
Analysis: BAGEL
Hit criterion: Score.1 (Bayes Factor) > 0.0
Study: Behan FM (2019), PMID 30971826

Hits (1344):
XAB2, VPS4A, VCP, UBL5, UBE2I, TRAPPC8, TOP2A, THOC2, SRSF3, SNRPG, SNRPF, SNRPE, SNRPD3, SNRPD1, SMU1, PRELID3B, SF3B5, SF3B3, SF3B6, SF3A3, SF1, SEC61A1, RUVBL2, RPS4X, RPS29,
RPS28, RPS23, RPS20, RPS15, RPS14, RPS12, RPL5, RPL37A, RPL34, RPL19, RPL17, RPL15, RPA3, RGPD6, RAN, PSMD11, PSMB3, PSMA6, PSMA3, PRPF38A, PRELID1, POLR2L, POLR2K, POLR2B, POLR2A,
POLD1, PLK1, PKMYT1, PHF5A, PHB2, PCNA, NPIPA5, SNU13, NEDD8, CIAO3, NAA50, MFAP1, LSM7, LSM5, LSM3, LRR1, KIF11, HSPA8, H2BC15, H2BC7, H2BC3, GPX4, FAM86B1, EIF2B2, EIF1AX,
DTL, COPB2, CENPE, CDC7, CDC27, CDC16, BANF1, AURKB, ANAPC1, ABCE1, PSMB4, RPL18A, USP18, RFC5, NUTF2, HSPA9, HNRNPK, GPN2, ERH, PRPF31, SRP19, SUPT6H, GINS1, DHDDS, CDK2,
UBE2M, PHB1, RRM1, RBX1, SNRPA1, RPA2, EIF3F, RPL3, SRP54, LSM2, HMGCS1, CKAP5, RPS19, COPB1, PPIL2, EIF1, POLR2C, CDC23, RPL36, RPL23, TBC1D3F, KIN, TUBGCP4, LONP1, PRPF38B,
ANKLE2, SEC13, CTDP1, RPL13, ACTR10, RPS15A, RBMX, ANAPC10, VARS1, RPS8, CRNKL1, PTPN23, ATP6V0C, PSMA2, ACO2, PSMD3, USPL1, TICRR, NAMPT, SF3B4, MAT2A, ABCB7, RPL32, WEE1, NRDE2,
CSE1L, CCNK, AFG3L2, ORC6, EFTUD2, POLR3F, RPLP1, IGBP1, RRN3, PPP1R15B, WDHD1, PSMC3, SNW1, PHAX, NCBP2, PPIL4, RPL30, VPS37A, PCID2, HINFP, KIF23, PUF60, EIF3A, USP37, H2AC14,
RPL10A, PPP4C, RACK1, SRSF2, COPS2, NUBP1, HMGCR, POLA2, RPS7, CPSF3, TRAPPC3, NCAPG2, CDC45, GEMIN8, SEH1L, EIF3B, POLR2F, SARS1, RPL31, RPS3, WDR43, RBM39, MAD2L1, POLD2, SRSF1,
NEDD1, KPNB1, CDK1, EEF2, MCM3AP, DYNC1I2, GTF2E2, PSMD6, ESPL1, COPS5, RPL6, CCNA2, MED6, EIF4E, RPS16, BIRC5, RPA1, CLSPN, U2AF1, CDT1, HGS, ERVW-1, COPS8, GPKOW, SENP6,
VPS28, RPL23A, GPN1, EIF4A3, ATP6V1A, AQR, BCL2L2-PABPN1, MCM7, RPL12, ERBB3, GTF2B, RAD51, SUPT16H, PRPF19, PAFAH1B1, DDX5, NUS1, TINF2, ALG1L1P, TUBGCP3, MRPS21, RPL27A, ATR, CNOT3, CTCF,
PSMC4, EIF2B3, EIF2B4, RPL24, LARS1, MCM2, TONSL, RBM14, RANGAP1, POLE, CLP1, SUPV3L1, DDX11, ADAR, RPS27A, ELL, PSMA1, DONSON, RCC1, SFPQ, DTYMK, UBA52, CTR9, PSMB6, RPL11,
RPS11, NSF, TSG101, CDK12, HCFC1, NUP155, SPDL1, LCE1E, CIAO2B, ECD, DUT, PSMB5, PSMD12, MCM5, TERF1, XRCC6, CDK9, NCAPH2, DHX8, TOPBP1, RPAP1, ALYREF, MAD2L2, POLR3B, BRF2,
RRM2, UFD1, ATP6V1E1, KAT8, SDE2, RPS21, USP39, PRIM1, RBM17, EIF3D, POLR2D, NUF2, BUB3, DDB1, LSM4, SRSF11, RACGAP1, PSMB1, PRPF8, SNRPB, INTS11, RFC3, UBE2C, RFC4, NPLOC4,
GSPT1, TUBA1C, GLRX3, SSU72, FDX2, CHMP2A, WDR33, CHEK1, TXNL4B, NAPA, COPS6, VPS4B, RPL26, DNAJC9, CCT8, CCNE1, GEMIN6, CHCHD4, PRPF4, KEAP1, COPA, FARSB, H2BC9, PGD, MAK16,
DDX20, RPS9, TXNL4A, RTF2, TUT1, SNRPD2, SF3A2, RUVBL1, RPL14, PSMC6, CCT2, YJU2, BUD31, NIFK, PSMA7, RFC2, VPS25, RSL24D1, MED4, PSMB2, NUP160, POLR3A, RPL7A, RPS24, SAP30BP,
POLR1F, RPL8, UBAP1, MED31, BCL2L1, ATP6V1B2, CCT3, SPC25, LTO1, POLR2E, RTEL1, RHEB, MCM6, SF3A1, CFAP298, RBBP6, TIMELESS, ANAPC4, H2AC17, INTS9, RSL1D1, TRIAP1, RPS5, ARL2, NUP133,
EIF2S3, ARIH1, CARS1, UBR4, POLR2I, RPS6, NAA38, LUC7L3, ISY1, SRSF7, TAF13, PSMD1, RPL27, KNL1, XPR1, ACTR2, ERCC3, SLU7, TUBGCP2, GINS2, MYC, RPL36A, URI1, DDX18, CPSF2,
NARS1, RPL4, POLE2, PSMC1, SPC24, POLA1, RPS13, MED11, RPSA, SYVN1, SUPT5H, USP17L5, CHAF1A, FAAP24, TAF1, RAD17, SPAG5, PYURF, RAB1A, DHX16, U2AF2, MRPS34, PSMB7, CENPM, MCM4,
CHAF1B, NPAT, PLGLB2, DYNC1H1, THOC5, RPL18, TUBB4B, SOD2, POLR3H, WDR70, RBBP8, SS18L2, IMP3, RPL7, PGAM4, GOLGA6A, COXFA4, SNRNP70, PPP1R7, MRPS25, GINS4, NUP50, UBTF, NUP85, TRAPPC11,
DHX15, PRAMEF6, SKA1, CAPZB, CCT7, CDC20, TPX2, ALDOA, MEPCE, MZT1, GBF1, CDC6, CENPW, SMC4, PAM16, MRPS14, ZNF830, MTBP, DBF4, DYNLRB1, IPO11, TUBGCP5, LMNB1, CELSR2, COPZ1,
PPME1, ATP6V1D, FBXW11, NCBP1, ZNF207, PCBP2, UQCRQ, PDCD7, OGT, USP5, POLE3, NFS1, CCNL1, DAP3, PFDN2, INTS4, KANSL2, ZBTB35, GTF3C2, ATP5F1D, TIMM13, BAP1, SNUPN, CHD8, BRF1,
WTAP, DDX56, BUD23, RBM22, GTPBP4, NUBP2, NRBP1, TARS1, SON, MMS22L, YAE1, TRAPPC2, PPP1R8, LTV1, H2AC16, QARS1, EEF1A1, NAT10, CDC5L, GTF2A2, RPS18, ANAPC5, EWSR1, MT1E, UPF2,
NUDT21, POLR2G, EIF3I, POTEJ, POP5, GPS1, SNRNP27, H2AC15, DHX37, DARS1, LYRM4, TUBA1B, RIOK2, RBM25, ATRIP, PPP2R1A, RPLP2, COPE, RPS2, KRTAP5-6, PRPF3, CSNK1A1, MED30, TUBGCP6, COPS4,
NUDT4, ORC1, KCMF1, SNAPC4, TUBG1, POLD3, RNF4, INTS2, HDAC3, CHMP6, ATP6V1G1, AKIRIN2, NDUFB10, CFLAR, H2BC4, TTC27, USP8, MED9, EIF2B5, YTHDC1, DDX47, SMARCE1, NDUFC2, DDX54, PDPK1,
MED28, PWP2, CDC42, POLR2H, ENY2, MRPL34, SRRM1, RPLP0, ATP1A1, CENPN, GARS1, SEM1, DNAJA3, ANAPC2, EIF2S1, MTOR, SF3B2, FBXO5, SLC2A1, ESS2, SGO1, RRP7A, ZNF335, ELP4, CDC123,
FANCD2, PSMA5, CENPC, FAM32A, EIF2S2, DSCR4, TCP1, NDUFS5, SYMPK, SOD1, CLNS1A, CHMP7, WDR1, KIF18A, LCE1A, VCX2, NDUFB3, EPRS1, RPP38, LSM6, DNAJC17, NOP56, TANGO6, 729574, KRTAP9-4,
WDR36, PABPN1, FANCM, KARS1, POLE4, PLK4, H2BC11, TIPIN, TRRAP, CUL3, DDX46, RPTOR, FMC1-LUC7L2, PSMA4, MED27, PSMD13, ATP6V1H, XRCC5, SKA2, CDC26, CACTIN, INO80, EXOSC3, HK2, PNPT1,
FKBP1A, H3-4, HNRNPC, IARS1, THOC7, FANCI, BIRC6, EXOSC7, CCT5, NKAP, SRBD1, LCE1F, TFIP11, LAS1L, PPP1R2, CEP192, VIRMA, DEFB103B, NUP93, RAE1, COX7B, WBP11, MCRS1, UBA1, RAD21,
MRPS2, RBBP4, USP10, DDX59, OPA1, EIF4G2, NUP98, YARS2, MCM3, SYF2, PAF1, H2BC6, RAD9A, MRPL38, GEMIN5, MRPS31, MRPS10, NSA2, MRPS33, NDUFA9, SSRP1, NDUFB7, U2SURP, MRPS35, UTP15,
TNPO3, KRR1, KRT86, DCTN5, TRAPPC1, ZNF431, RAP1B, MRPL41, DIMT1, POLR1B, NUP214, HNRNPH1, PRC1, SIN3A, GEMIN2, TIMM9, NDUFA6, GGTLC2, UBE2L3, PRR13, RPL21, MRPL49, TRMT112, NDUFA13, YBX1,
SRP72, ATP5MG, SMC1A, AHCTF1, LSM11, HAUS6, WDR7, IPO13, NDUFA11, RNF103-CHMP3, HMGB3, USP1, GOSR2, UTP25, GTF2F2, ATP6AP2, SMARCB1, RRAGA, SLC25A38, ISG15, PMPCA, DUXA, SNRPB2, COX17, H2BC13,
ATP2A2, SEC61G, CD46, NUP88, ZNF492, TAF6, PCBP1, SLC25A5, CDK11A, SART1, LAMTOR3, DCTN6, SNAPC3, CCT6A, AURKA, ZNF407, WDR5, PAK1IP1, MED20, YPEL5, TTK, ARPP19, FUBP1, DHFR, TSR2,
MRPL55, ZNF141, NOL6, DCP2, RPL22, NSL1, RNF113A, TRAPPC5, DBR1, UPF1, SLC25A28, FIP1L1, FARSA, PPP1CB, TRNAU1AP, BUB1B, STRAP, SLBP, UTP20, ERCC2, BCS1L, BANP, MPHOSPH10, INTS3, ISCA2,
RPL38, GRPEL1, TOMM22, PLRG1, NUP43, NUP54, H3C14, SNRNP200, RPAIN, NUP107, CDC73, TRMT10C, LCE2A, MED22, ATP6V1C1, POLR3E, POLR3C, ICE1, PPP4R2, CNOT2, NACA, RPL13A, TUBB, RAMAC, UBB,
MTRF1L, WDR82, PRPF18, INCENP, WDR75, RAC1, IPO7, SPOUT1, MRPL17, RPL35, PSMD14, POLRMT, MED17, DHX38, NDUFB6, NCAPG, RPS10, COA5, LCE2B, MARS1, CSNK2B, MRPL10, MAX, ZMAT5, NAPG,
DCTN3, COX6B1, EGR2, MRPS11, MTPAP, ETF1, NDUFC2-KCTD14, H2AC6, ENDOG, MDN1, ATP6V0B, ATP5PB, COQ4, POMP, AAMP, SOX17, MIS12, SLC7A6OS, CHMP3, DHX9, YKT6, RHOQ, ATP5F1B, TBCA, POM121C,
EXOSC9, GOLT1B, CWC22, CHERP, CRCT1, ARGLU1, CFL1, PRKRA, IK, GMNN, EIF3E, BCLAF1, FBXW7, UBE2S, ZNG1C, FOXM1, PISD, DHFR2, DDX10, MED10, EIF3M, RTF1, AATF, GLRX5, PIGY,
PES1, SAMM50, NFU1, RPAP3, SMG6, KCNJ9, PRPF6, CSTF3, WDR3, ZNG1A, LCE2D, HSPA5, DSN1, CCDC51, CHCHD2, NCAPD3, IREB2, ELP3, TOP1, NDUFB4, RNF20, CCDC107, NDUFB9, UTP6, TAF12,
MAP1LC3B, CENATAC, EXOSC2, NDC80, GABPA, ANAPC11, PRRC2A, TAF10, H3C4, RBM42, BRIX1, HTATSF1, SETD1A, SLC9B1, TBCD, PDRG1, GGTLC1, WDR48, COX7C, PCF11, EIF3H, ANAPC15, PREB, SRRT, PTCD3,
HUWE1, PSMD8, BCAP29, CCT4, FCF1, NDUFB8, DMAP1, NDUFV1, MRPL36, RANBP9, H3C13, BRD4, UBE2N, UQCRFS1, ACACA, EIF5, H2AJ, CCDC174, VCY, TCERG1, SFR1, CPSF6, BYSL, EIF6, POP7,
ALG11, COPG1, NUP153, ATP5PO, TRAIP, SLC39A7, PPIAL4G, RNPC3, MCPH1, CMC1, DNM1L, EIF3J, LENG8, DDX39B, RPL35A, DCTN2, YY1, NMD3, UBE2NL, SNAPC1, MRPS16, IFITM3, NPM1, WDR12, MRPS22,
MCM10, ZCCHC9, SRCAP, VARS2, CAB39, UBE2H, CRCP, RELA, H3C11, ZNF443, ELP5, LCE2C, ZFC3H1, NUMA1, B3GNT2, SNRPC, CTNNBL1, RPP14, FRG2C, WDR26, RNGTT, CDC40, OTOP1, DROSHA, XRN1,
ACTR8, RRP1, POLR1C, NUDC, ELP6, EIF3CL, TOP3A, PNISR, ELOC, MTERF3, ARHGAP29, MT1B, TRIM49, DNM2, NSRP1, TRMT5, HEXIM1, MRPL16, GTF2A1, PTMS, SRP68, TMA16, UBA6, HMGA1, SSB,
CENPI, DCAF4L1, DDX23, MED29, TOMM40, FZR1, INTS8, GMPS, PPWD1, SMC6, TUBG2, EXOSC4, NAA10, MED21, LSM10, IST1, LEMD3, H2BC8, BTAF1, ESCO2, AK4, GTF2E1, SLC33A1, SMNDC1, ANLN,
KRTAP21-1, CSDE1, PRPF39, TBCB, ILF2, COX20, ROMO1, GRB2, GTF2F1, GTF3C1, KIF4A, MRPS26, ARNT, ARCN1, KATNB1, ADSL, CLTC, TLK2, H2AZ1, TTC1, SBNO1, PPP1R12A, NRF1, MIS18BP1, CDC37,
DEFB105B, FAM204A, SNRNP40, MED1, HAUS4, RAD51B, DPH3, GTF2H1, EPCAM, CCNB1, CA5A, H2AC25, KRTAP4-11, HAUS3, ISY1-RAB43, BACC1, TM2D1, PPAN, RAB10, ACIN1, NDUFA10, NUFIP1, CAND1, TPR, PARD3,
ARID2, NDUFA8, HPCAL1, AZIN1, MRPL45, MED7, ACTG1, NELFE, SCFD1, CD86, RNF168, KRTAP5-10, OTUD5, CCNH, MED19, ARMC10, GEMIN7, XRN2, SMURF2, ZMAT2, RTN4IP1, DNAJC8, ZBTB11, CENPT, FBL,
TMEM183A, BAG4, FCGR1BP, ADHFE1, NAA30, NFRKB, KIAA2013, TGIF1, TRAF2, DDX41, CWC25, RGPD2, ZBTB17, CSK, MRPL24, KIDINS220, YEATS4, CHMP5, POTEI, MRPL37, CDK7, TBL1XR1, ATP5PD, MRPS18A, ILF3,
UQCRC1, EXTL3, MYL12A, MRPS17, NDUFAF4, H4C11, TIMM10, MMS19, TRIM49D1, ERGIC2, CXADR, INTS12, FDX1, UXT, HNRNPU, SDAD1, ELAC2, TRAPPC13, SLC30A9, BRD7, DEFB106B, SKP2, NDUFS2, VDAC3, MRPL44,
GABARAP, MRPL54, H3C8, RPL37, AP3M1, TMED10, ATG9A, PSG2, METTL17, RASA4B, RAD1, AKR1B15, TGS1, ASIC1, TAFAZZIN, NOSIP, YJU2B, POTEE, TXN, POP1, SCARF1, CCAR1, ASPM, ISCA1, PDCD5,
MRPL4, PKM, DMAC2, NDUFAF1, TFRC, GNL3, NEFM, DDX49, ECT2, FSAF1, PNN, EDC4, H2AC12, LIN52, CENPL, RPS19BP1, HEATR1, POU5F1, RCL1, LIN54, SLC25A51, NOL9, NLE1, ELP1, NFYC,
MICB, KIF22, XAGE3, HSCB, NOP14, RNF11, ELOB, XRCC4, CHCHD1, NDUFS8, MRPS5, MRTO4, NDUFB2, KIF20A, EIF3C, BTF3L4, COX8A, YWHAZ, LIMS3, RFT1, KRTAP12-4, POLR2M, METAP1, GNA13, RMP24,
ATP6V1F, PRAMEF22, NCKAP5L, NDUFA1, BRPF1, MRPL43, PRRC2C, KANSL1, TFAM, STAT1, PDSS1, WARS1, PHF23, GPR61, FAM91A1, EIF4H, WWTR1, OXA1L, HUS1, RMP64, THOC3, PRPF40A, DRD5, MRPL28, SVBP,
COX5B, CYCS, NUP62, ATP5ME, ZNF285, MRPL21, ATP23, RFC1, TPT1, IGLON5, SNRNP35, NDUFAF2, IFNA5, COX4I1, ERBB2, HIKESHI, SUGP1, UBE2V1, EIF3G

Screen: Cell-essential genes in UWB1.289
Genes with a Scaled Bayesian Factor (BF) greater than 0 were identified as fitness genes (hits) for this cell line in this CRISPR screen. The modified BAGEL analysis computed gene-level BFs by the sgRNAs by averaging them instead of summing them. A 5% FDR threshold was used.
Cells: UWB1.289 (Ovarian Cancer Cell Line)
Setup: Timecourse, 14 Days
Phenotype: cell proliferation
